Actomyosin-Mediated Tension Uncoupled Respiration GSE109829 1
Mus musculus, Enrichr library RNAseq Automatic GEO Signatures Mouse

Study: GSE109829
Set type: genes differentially expressed between conditions of a GEO RNA-seq study

Up-regulated or higher (250):
Mafb, Tpgs2, Prkn, Tmt1a, Dusp23, Adgrf5, Kdg4, Sp8, Ech1, Sh3bp5, Znrf3, Cd59a, Cdh13, Foxp2, Hfe, Cxadr, Bmp6, Txnrd2, Eif4e3, Tmem37, Sdhb, Gbp9, Dcn, Art3, Acyp2,
Nnat, Timp4, Igfbp5, Acot11, Eci1, Cox7c, Ndufs7, Sdr39u1, Ifi27, Depp1, Fahd2a, Ampd3, Lpar6, Ndufa8, Ly6c1, Ndufs5, Ndufa11, Syt11, Hnrnpll, Timm8b, Ptk2b, Sgk1, Gm11225, Chpt1, Acot13,
Elovl6, Mmrn2, Anapc13, Cyyr1, Rsad2, Serping1, Pts, Ccl11, Sox17, Ndufab1, Cox6b1, Grip2, Atp5mg, Mtrnr2l7, Eva1a, mt-Co3, Churc1, Dhrs7b, Ndufb4c, Ctla2b, Emcn, Atp1a2, Atp5mj, H2-Q10, Gata3,
Ndufv2, Cox7a1, Micos10, Coq7, Myh11, Tspan7, Ndufa5, Fry, Acadl, Ldhb, Cd93, Myct1, Hspb1, Lrrc39, Btnl9, Sod3, S100b, Gmpr, Gm11512, mt-Atp8, Afap1l1, Mgll, Med1, Rasgrp3, Plin5,
Six4, Cd48, Cib2, Ablim1, Maob, S1pr1, Rmdn1, Kcnj8, Fabp3, Ctla2a, Gm13340, Gm42715, Sox6, Igsf21, S100a16, Abhd6, Cidea, Cisd3, Ptprd, Mapt, Ndufa6, Gpihbp1, Lims2, Etfb, Cd34,
Ndufs6, Ldb2, Pck1, Ptprb, Ndufb7, Mcf2l, Ttc38, Kcna5, Galnt15, Gimap6, Gpc3, Fas, Nherf2, Acad12, Ndufc1, Cds1, Ndufa3, Ndufc2, Pakap, Rspo4, Sorl1, Cox7b, Lep, Ndufa13, B4galt4,
Notch4, Cox19, Gpx3, Cox8b, Prkg2, Pank1, Pf4, Arhgef3, Uqcrq, Ca4, Zfp266, Sh3tc1, Brpf1, Ndufb5, Ndufs8, Peg3, Ntrk3, Ctsz, Itih5, Iqcb1, Ifi27l2a, Arap3, Itgax, Prdx6, Cpt1b,
Ndufb3, Dnajc15, Atp5mf, Adra1a, Pmepa1, Chkb, Adgrg1, Robo4, Rasl12, Sncg, Perm1, Jam2, Gimap8, Letmd1, Cox17, Slco2b1, Tie1, Ndufb4, Adh1, Sat1, Tcim, Shank3, Flt1, Pkp4, Zfp444,
Kdr, Cox6c, Rgs5, Rgcc, Prdm15, Cdh5, S100a13, Eln, Ablim3, Abcc9, Rflnb, Coq10a, Hikeshi, Srgn, Slc25a20, Pltp, Slc24a3, Wdfy1, Tppp3, Apoo, Ndufa10, Ndufs4, Gm28438, Egfl7, Ly6a,
Mcee, Fgf1, Phactr2, Tspan13, Mblac2, Mrpl48, Bcam, Acp5, C1qtnf9, Clic5, Sult1a1, Cyp2d22, Klhdc7a, Pik3r6, Sparcl1, Iscu, Cd300lg, Plcb4, Phyh, Zfp260, Pink1, Gtf2a1, Ephx2, Epas1, Ogfrl1

Down-regulated or lower (250):
Arhgef17, Gm10259, Mrip-ps, Aars1, Nup107, Kif11, Mdc1, Ranbp2, Pank3, Rps18-ps6, Sfrp2, Fads1, Msh6, Gm19680, Scd2, Mapk1ip1l, Gm28036, Mcm5, Zfp516, Ncapd3, Septin11, Aldh1l2, Zgrf1, Tpx2, Fam114a1,
Cdkn2a, Foxg1, Tet3, Sf3b4, Cdc6, Rrm2, Prmt2ip, Ect2, Slf2, Melk, Ckap2l, Impdh1, Mcm3, Hnrnpul2, Nfat5, Mki67, Aspm, Sned1, Cenpa, Ckap5, Wiz, Bcl9l, Chaf1a, Dhfr, Cdk1,
Gtse1, Iars1, Nup155, Ptges3-ps, Sf1, Smc4, Pold1, Ep300, Jpt2, Hmmr, Efemp2, Rpl14-ps1, Ift140, Col5a2, Crkl, Tdg-ps2, Tpr, Smc3, AK157302, Rev3l, Pds5b, Ccna2, Rnps1-ps, Bub1b, Tacc3,
Kifc1, Vars1, Lamc1, Col12a1, Rbfox2, Hdac1-ps, Glo1-ps, Nrn1, Pprc1, Tasor2, Lmf2, Hcfc1, Gbf1, Chst12, Mta2, Fancd2, Plod2, Ckap4, Eif4a-ps4, Tmpo, Fn1, Dck, Epb41l3, Wdfy3, Mcm7,
Ddr2, Rcc2, Polr1a, Irs1, Srcap, Tfdp1, Cdc20, Lnpep, Wdr90, Dnmt1, Tnks, Sigmar1, Tpm3-rs7, Trim59, Tcf19, Rasa3, Gfpt1, Lox, Fmr1, Ep400, Pcna, Tubb6, Lmnb1, Akap11, Ncapd2,
Grb10, Tfrc, Col5a1, H1f10, Sf3b3, Myh10, Atm, Csf1, Maged1, Timeless, Gm15459, Smc2, Ptbp1, Pcm1, Cited2, Neo1, Anln, Prrc2a, Pdcd11, Mtcl2, Nup205, Ptx3, Rif1, H2ax, Lrp1,
Prr14l, Klb, Polr2a, Hnrnpd, Ptprf, Lars1, Cdk5rap2, Vps13c, Cenpf, Foxm1, Eif4ebp2, Thbs2, Top2a, Psip1, Diaph3, Adgra2, Utp20, Mcm6, Pkmyt1, Ski, Rps2-ps13, Ptpn14, Cep192, Cul7, Tnrc18, Col6a2,
Tubb5, Lrig1, Uggt1, Prrc2b, Syne2, Zfp871, Pdgfrb, Rbpj-ps3, Mcm4, Loxl2, Ubr5, Trrap, Ubap2, Med13l, Nup188, Nt5dc2, Atad2, Uhrf2, Anapc1, Gm10052, Sfpq, Kif20a, Mfsd12, Kat6a, Prr12,
Cic, Kdm4a, Notch2, Xpo5, Septin8, Eno1b, Fbn1, Thbs1, Sbf1, Scrib, Cdk2, Rpl34-ps1, Col6a1, Bgn, Peg10, Gtf3c1, Ncaph, Frs2, Ash1l, Tmtc3, Hmgb2, Casp8ap2, Esyt1, Fam111a, Kpnb1,
Kpna2, Cbx5, Mcm2, Pcdhgc3, Ankrd52, Cdon, Sec16a, Pbk, Nsd2, Suz12, Ncapg2, Cherp, Col6a3, Gm15772, Vcp-rs, Vcan, E2f1, Nfatc3, Stag1, Racgap1, Gm4202, Ttyh3, Uhrf1, Sh3pxd2a
